Organism: Homo sapiens
Source: CM4AI KOLF21J CRISPRi Gene Perturbation Atlas, Harmonizome

Up-regulated genes (213):
RASD2, PTGDS, SPATA1, MINDY4B, RSBN1, CD19, NOTUM, PMVK, ASB16, TRIM7, FGF6, NCKAP5, PNPLA3, EGR1, SLC8B1, TTR, CIMIP2B, HSPB7, GAL3ST2, ICMT, DKK4, PRICKLE4, RNASE4, PMP2, NPFF,
MPZL1, TBC1D21, SMPX, NLRP9, WDCP, DNMBP, GZMM, EPCIP, F5, ZNF774, TAB2, SPATA46, SLCO1B3, SOX3, H4C14, APOD, PCDHA2, CYP2C9, SH3TC2, ATP4B, PAX7, LGALS2, NUCB1, RIMBP2, CAGE1,
SNX20, SPINK14, CLEC6A, DNAAF8, NHLH1, CIMIP3, PEX6, PELI1, TM4SF20, GMFG, COA3, SPINK4, CCDC28A, ZKSCAN5, CRABP1, CLEC18B, CFAP65, CLRN2, GATA5, CSGALNACT1, TMEM235, KIAA1755, APOBEC1, CYP4A22, STMN4,
DLK2, GPD1, XCR1, TAS1R3, AHNAK2, CD209, MEIS2, PLA2G4B, IL1R1, CHRNB3, PRR18, TGIF2, PTCHD4, CTXN2, PRSS36, TREML2, GTF2A1L, FHL5, ULBP1, OR10H5, ZMYND10, RTP3, OR10A4, KCNE4, UNC93A,
BOLA2, C20orf204, GPR150, AQP7, AMPD1, CXCR5, ZNF705D, COX6A2, TRAPPC3L, NWD1, ASCC2, SERPINA11, RD3, TAGLN, IRX3, SLC7A4, NIN, DMRTC1B, MSMP, DLL4, KLRF1, SGK3, FAM151A, XKR6, DNAH12,
NT5C1A, R3HDML, TEX29, OR2A5, SOAT2, GOLGA8M, KCTD15, ORM2, OPALIN, C3orf80, SYT5, AHNAK, C14orf39, LOC122526780, GATAD2B, PBOV1, ZNF556, TACC2, POC1B-DUSP6, LRCOL1, TLK2, PIK3C2G, THEM5, FAM229A, CLEC1A,
DYNAP, GDF11, RGS4, NCAPD2, C1QTNF12, SP5, MPO, FRAT2, KPNB1, INSRR, RPUSD4, MORC1, NBEAL1, ATP10B, REP15, COX7A1, SCG2, MS4A7, SOX17, REEP2, AXIN2, NIPAL4, SACK1A, TRPV3, CELA1,
RHOB, CFAP276, TMPRSS12, GOLGA8N, MS4A13, SERPINA12, CITED1, GIP, C6orf118, SLC35G5, OSR2, MSGN1, TENT5D, DPPA2, CIB4, STX17, TEX26, NT5DC4, MAP1A, ACY3, EXOC3L4, AKAP8, PARD3B, ZACN, TMEM132C,
CDH5, RBP4, SLC38A3, ZFYVE21, ARF3, TDRD15, RIC3, BCL2L15, ACE2, MYMX, DMTN, ANKRD40CL, SLC22A24

Silenced gene: HUS1B
